Gene list: CPC006 VCAP 6H-mln2238-10.0
Species: Homo sapiens
Database: Enrichr library LINCS L1000 Chem Pert
Set type: genes differentially expressed after treatment with a drug or compound
Resource: https://clue.io/

Up-regulated or higher (176):
RFX1, HERC6, CENPC, HDC, AKAP9, EZH1, DGCR11, COL11A2, MAOB, CDHR1, HFE, SQLE, RPL31, AP2S1, GAPDH, CAPRIN1, CIZ1, CYP2W1, CNGB3, OARD1, CEACAM21, HLA-DRB4, CCND2, DCAF10, HADHA,
PLCE1, CDYL, ABCA1, ALDOB, TOMM70, CACNA1I, RITA1, ADCY2, RFC2, MBNL1, ERC2, CROCC, NRG1, STK25, CLDN7, DBH, BCL2L14, CD40, ASB4, TLK2, SPINK2, RNF34, CLEC4M, STXBP2, UBE3B,
PPAN, DERA, SRC, ATXN10, FNBP1, MELK, PAX4, ABCC2, SLC30A10, AMT, GRID2, ASRGL1, MVB12B, EML3, KANSL2, HCG4B, PLXNA1, CEP76, DTNB, MNAT1, STIMATE, SOD2, CTF1, ZNF586, NREP,
PHGDH, PLSCR2, MAGEB2, ERLIN1, GALNT11, DYNLT1, BBX, SLC22A1, FAM234B, PTK2B, KXD1, SLC27A3, ARID5A, CALM3, NOP16, SLC3A2, TKFC, RBM15B, SSTR3, AMZ2, RNMT, SIKE1, CLN3, SLC38A7, URI1,
DICER1, EP400, EPOR, RNASEH2A, SRPK3, AP5S1, RGS5, ST18, PLXDC1, DVL1, REG1CP, PPARG, CYP2J2, BSPRY, RRP8, CD81, CHRNA9, BAG4, FAM168B, MAIP1, CCDC25, LOXL1, ERGIC3, HSD17B11, MTHFD2,
PODXL, C2CD5, FUT6, RER1, SLC25A13, COL8A2, SPPL2B, POLR3F, ANKRD12, SLC29A1, FBL, SLC19A4P, RPL18, HNF4G, ADH5, HTATSF1, AURKA, CYB5A, HSPH1, COX16, TRIM13, HOMER2, CPA4, EP300, PLP1,
C11ORF48, NALF2, ADAM10, CNTN1, CCL25, RFPL2, TMEM97, GLRA3, NOTCH1, PRX, KLHL21, C5, APOE, HSP90B1, UBE2C, SMG7-AS1, APEH, ANKRA2, CDH3, CYLD, VWA7, TMEM258, AQP1, ELAC2, DGKG,
CHAF1B

Down-regulated or lower (159):
AARSD1, AASDHPPT, ABCC6, ABR, ACOX1, ADAR, ADCY9, ADM, AGPAT1, AIF1, ALDH1B1, ALDH6A1, ALDH7A1, ALDH9A1, ALDOA, ALG12, ANAPC5, ANK1, ANKRD26, APOBEC1, APOE, ARHGAP33, ARL3, ARL4A, ATIC,
ATP6V0A1, ATP6V0E1, ATXN2L, AURKA, AZU1, BAG3, BAIAP3, BEND5, BHMT2, BLNK, BLOC1S1, BRD3, CA4, CALHM2, CARD10, CBFB, CBX8, CCDC144A, CCDC30, CCDC40, CCL18, CCL22, CCL5, CCZ1, CD164,
CD4, CD63, CD84, CDC42BPA, CDH8, CDS2, CHMP7, CHN2, CIB2, CLEC1B, CLINT1, CMA1, CNOT4, COPB2, CPSF7, CRX, CTNNA1, CTSD, CTSE, CTTN, CUL3, CYP11A1, CYP39A1, DBR1, DENND3,
DFFA, DGCR6L, DUSP14, DUSP7, EFNA4, EHMT1, ELAVL1, ELAVL2, ENC1, EPHB1, ETHE1, FAM182B, FBN2, FBXO11, FBXW4P1, FEM1B, FERMT2, FN3K, FUBP1, FUT9, FZD9, GAPDH, GART, GBE1, GGTLC1,
GLRA2, GMDS, GORASP2, GPR135, GPR161, GRIN1, H2BC5, HBB, HDLBP, HESX1, HFE, HOXD10, HSD17B12, HSP90AA1, HTR5A, IFT122, IL16, IL17RC, IL1R1, INF2, ING1, IRF5, ITCH, ITFG1, IVD,
KCNJ13, KCNJ14, KCNK5, KDSR, KLF3, KRT10, LBP, LHCGR, MSX1, NR4A3, NRF1, NRIP3, NUP210, ODR4, P4HA2, PCM1, PLEKHH3, PLS1, PMAIP1, PRAMEF11, PRAMEF12, PROS1, PTK2, RACK1, RSU1,
SPAG7, STXBP1, TEAD3, TEP1, TFEB, TM4SF1, TRAPPC6A, TXNRD1, YRDC
